# ATP50

Organism: Homo sapiens
Source: Enrichr library LINCS L1000 CRISPR KO Consensus Sigs
Set type: genes differentially expressed after knockdown, knockout, mutation or overexpression of the named gene
Resource: https://maayanlab.cloud/sigcom-lincs/#/Download

Up-regulated or higher (244):
ACP6, ADCY3, ADORA2B, AKR1B10, AKR7A2, AKR7A3, AMDHD2, ASAP2, ASF1A, ATOX1, ATP6V0E2, ATP6V1D, BCAT1, BCL2A1, BST2, CA12, CARMIL1, CCL5, CD247, CD3D, CD44, CD8B, CD9, CDH2, CEACAM5,
CEACAM7, CEBPA, CETN2, CHCHD7, CHI3L1, CHI3L2, CHST1, CHST2, CLCA1, CLNS1A, CNIH3, COL6A2, COMMD8, CRABP1, CRABP2, CRK, CSGALNACT1, CSTB, CTNNA2, CTSB, CX3CL1, CX3CR1, CXCL1, CXCL2, CXCL3,
CXCL5, CXCL8, DACH1, DBF4, DHRS11, DIO2, DIRAS3, DLK1, EMP1, EMP3, EPHB2, FABP5, FAM171A1, FCER1G, FGFR1, FGFR3, FKBP10, FYB1, G3BP1, GCA, GGH, GNAI1, GOLT1B, GPER1, GPM6B,
GPX1, GSTP1, GTPBP8, HMG20B, HSD11B1, HSPG2, ID1, IFI16, IFITM1, IKBKE, IL13RA2, IL1R2, IL1RN, IL27RA, IMPA1, ITGAE, ITGB1BP1, ITM2A, JCHAIN, KLHL21, KRT14, KRT15, KRT16, KRT17, KRT5,
KRT6A, LAMB3, LAMC2, LBH, LCN2, LEF1, LGR5, LIPG, LMO2, LPAR6, LRRC17, LTBP3, LTF, LY6D, LY96, LYN, LYPD1, MET, MMP12, MMP7, MOXD1, MREG, MRPL13, MRPS30, MSX1,
MT1E, MT1G, MT1H, MT1HL1, MT1X, MT2A, MUC5B, MXRA7, MYB, NBL1, NDP, NDUFA5, NEK2, NMB, NMI, NOTCH3, NPC2, NPM3, NR1H3, NRGN, NRIP3, NSG1, NTRK2, NTS, NUSAP1,
NXT2, PAK1, PAK6, PCOLCE2, PDLIM4, PENK, PGGHG, PHF11, PI3, PKP1, PLAT, PLCB1, PLEKHA5, PLTP, PLXND1, POLE2, PRAME, PRF1, PRKCA, PRKCQ, PRPS2, PRSS21, PSMB8, PTGES, PTGS2,
PTN, PTX3, PYROXD1, RAB15, RBP1, RCBTB2, RCN1, RELB, RGS10, RGS20, RGS4, RNF167, S100A2, S100A7, S100A8, S100A9, SCG5, SERPINA1, SERPINB3, SERPINB4, SERPINB5, SF3A2, SFN, SHCBP1, SIRT3,
SLC4A4, SLC67A1, SLC7A11, SLPI, SMCO4, SNAPC1, SOBP, SORD, SPINK5, SPP1, SPRR1A, SPRR1B, SPRR2B, SPRR3, SQOR, SRD5A1, SRGN, STAR, STK38L, SUB1, TAF15, TAX1BP3, TBXA2R, TCEA1, TIMM9,
TKTL1, TLE1, TLK1, TM4SF1, TMEM45A, TNC, TNFAIP3, TOX, TP63, TRPS1, TSPAN5, TSPAN8, TXNDC9, UBE2S, UGDH, UGT2B17, UPP1, ZNF185, ZNF226

Down-regulated or lower (247):
AADAC ABAT ABCC5 ACKR3 ADGRG6 ADH1B ADIRF AGTR1 AHR AKR1C1 AKR1C2 AKR1C3 ALDH1A1 ALDOB AMOTL2 ANGPTL2 ANTXR1 ANXA3 AOX1 APOA1 APOD ARHGAP29 ARMCX1 ARNT2 ARPP19
ATP2A2 ATP5PD ATP6V1G1 ATP8B1 AZGP1 BEX1 BLNK BPHL BTG1 C7 CAMK2N1 CAMTA1 CASP10 CBS CCDC86 CCN5 CCNG2 CDH19 CDR2L CDV3 CES1 CHAC1 CHGB CLC CLIC5
COBL COG7 COL10A1 CPE CREB1 CRHBP CRISP3 CRP CRYAB CTBP2 CTSK CXADR CXCL12 CXCL9 CYFIP2 CYP26A1 DAB2 DCN DDX17 DDX21 DDX3Y DHDDS DIPK1A DLC1 DNAJC12
DNAJC6 DPYSL2 DYNLRB1 E2F2 ECM1 EIF1AY ELL2 ELP1 ENPEP ENPP4 EPCAM ERBB3 ESRP1 ETS2 F2RL1 FAP FASN FBLN5 FGFR2 FHL1 FILIP1L FLRT3 FMO1 FUBP1 GBA3
GGA3 GRB2 GSTA1 HEATR1 HERPUD1 HHEX HLA-DQA1 HOXB2 HOXC6 HSD17B2 HSD17B6 HSP90AB1 HSPA6 HSPA8 HSPB8 IFNAR1 IGF1 IPO13 IRF8 ITSN1 JPT1 KDM5D KLF11 KLF6 KLK5
KRT23 KYNU L1CAM LAMB1 LAPTM4B LDOC1 LLGL2 LMCD1 MAMLD1 MAP7 MARCKS MME MSMB MX1 MYO1B MYRF MYT1 NEBL NHERF1 NOX4 NPIPB3 NPTX1 NPY1R NRIP1 NUP85
OLFML3 OPHN1 OSBPL10 PAXBP1 PBX1 PDGFRA PDZD8 PDZK1 PELI1 PERP PGAM1 PIEZO1 PIEZO2 PLAAT3 PLXNB2 PNN PRG2 PRSS8 PRUNE2 PWP2 RAB3B RAI2 RAP1GAP2 RAPGEF4 RBP4
RNASE1 RNASE2 RPL10 SAMD4A SAP30BP SASH1 SCARB2 SCGB1D2 SCGB2A1 SCUBE2 SCYL2 SDC3 SEL1L3 SELENOP SERINC1 SERPINA5 SERPINA6 SKAP2 SLC12A2 SLC19A2 SLC1A1 SLC24A3 SLC27A2 SLC38A1 SLC38A10
SLC38A2 SLC39A6 SLC4A7 SLCO4C1 SMPDL3A STC1 STC2 STON1 STUB1 STX3 SUMO4 TARBP1 TARP TBC1D9 TFF1 TFPI TGFBR2 TGFBR3 THBS1 THBS2 TIMP3 TM4SF20 TMPRSS2 TMSB15A TNFRSF21
TNIP1 TNNC1 TOX3 TSC22D2 TSPAN12 TUBB2B TXNIP UBE2G2 UGCG VCAN VNN1 VPREB3 VPS13A VPS13C WASHC4 WFDC1 WLS ZBTB38 ZDHHC11 ZMYND8 ZNF395 ZNF91
